Gene list: Clotrimazole-178 mg/kg in Corn Oil-Rat-Liver-5d
Species: Rattus norvegicus
Database: Enrichr library DrugMatrix
Set type: genes differentially expressed in rat or human cells and tissues after a compound
Resource: https://ntp.niehs.nih.gov/drugmatrix/

Up-regulated or higher (286):
Pip5k1c Rps20 Shmt2 Mrpl17 Pcsk7 Arf4 Cyp1b1 Adra2b Tnfsf12 Ubqln4 Pecr Zfp280d Chac1 Slc22a18 Plat Abtb2 Serpina10 Wsb2 Rai14 Rps10 Setd1a Ifrd1 Pgs1 Hspa5 Rpl32
Vps51 Tmem14c Dpm2 Pkd2 Wnk4 Sap30bp Ubald1 Mrps5 Idi1 Tmem50a Rpl23 Akr1a1 Lamp1 Cope Gstm1 Maml2 Mllt6 Gda Hmg20b Desi2 Ube2g2 Sds Anapc2 Nedd4l Tacr1
Rnaset2 Emc6 Ywhag Slc7a7 Ubr4 Tln2 Ceacam3 Smad5 Pabir1 Adam10 Copb2 Tnfrsf12a Sh2b1 Epcam Gatad2b Rps3a Rps6 Slc7a12 Psmd9 Bcar3 Grik5 Banf1 Ppm1f Gsta2 Pilrb2l2
Tat S100b Zranb3 Ddx24 Fos Ptpn7 Prickle3 Ebpl Hspe1 Tmed9 Cyp2c6 Slk Hal Hcfc1r1 Pklr Capn9 Perp Ibsp Kmt2b Dusp2 Srrm2 Gorasp1 CES5 Flna Slc50a1
Orm1 Papss1 Ddx25 Gpnmb Ing4 Mbd3 Tbc1d9b Tubb4b Etf1 Dnajc3 Fkbp1a Ap2m1 Rhoc Spon2 Tprg1l Hprt1 Adra1d Arhgap8 Clu Cyp11a1 Chrna1 Ube2b Alpk3 Aard Btg2
Cyp3a23-3a1 Rpl18 Gadd45a Slurp1 Cnnm3 Sult1b1 Myo9a Atp1a2 ARD1 Asxl1 Nupr1 Hspb8 Atp1a3 Rpl10 Rps17 Prpsap2 Rrp7a Eif4a1 Bsg Tsku Sc5d Azgp1 Ripk3 Trnt1 Serpini2
Nedd8 Eif4e2 Smim14 Nme2 Ctsl Folr1 Lcn2 Hmgn1 Rps11 Notch3 Tnfrsf11b Ercc3 Zfp787 Alas1 Ugt2b15 C9h2orf69 Grm7 Aox1 Sars1 LOC690257 Cyp3a18 Tpsb2 Adra1b UGT1A6 Vkorc1
Ppp1r15a Fkbp11 Cxcl9 Gdf11 Cyp51 Gna15 Akap6 Zfp133 Bag3 Mgat1 Manf Cyb5a Abi1 Psmd3 Kti12 Pgap6 Hspa8 Cxcl16 Sar1b Slpi Fzd5 Scn4a Tmed10 Acta2 Osgin1
Apoa1 Ppp4r3a Ppp2ca Kcna2 Ghdc Gap43 Lgals3 Kdelr2 Atf3 Tp53 Rps15 Slc28a1 Psma4 Glod5 P2rx2 Slc6a18 Hpn Proc Creb1 Msmo1 Tyrobp Cstb Marchf9 RGD1561181 Asic3
Tpt1 Mtus1 Guk1 Hmox1 Vamp4 Igfbp2 Psma6 Usp2 Tmem176a Il2rb Nptxr Mat1a Isyna1 Cdc45 Gzma Leng9 Rps19 Prap1 Rab11a Sema6a Lage3 Pmp22 Tmem97 Nup188 Zfp536
A2m Inpp5b Rita1 Cidea Degs1 Odc1 Ephx1 Slc39a4 Gpha2 Manba Sec22b Tnf Ceacam9 Psme1 Srxn1 RGD1564906 Taldo1 Prelid1 Muc17 Katnbl1 Fam107a Lamtor1 Sstr2 Hrk Smyd5
Lsr Nrbp1 Vamp1 Cyp1a1 Ccng1 Psmb3 Pgam1 Pttg1ip Klf6 Slc14a2 Exosc2

Down-regulated or lower (314):
Rpl12, Mrps23, Plpp3, Nfe2l2, P4hb, Acads, Pdia4, Auh, Nipsnap3a, Fads1, Pbld1, Uso1, Ces1e, Amacr, Spp2, Atp5f1d, Acadm, Pccb, Cyp2e1, Cyp2a2, Eci3, Map2k5, Uqcrc2, Cdo1, Acox1,
Crot, Pacc1, Rpsa, Ctsc, Ivd, Mrps33, Upb1, Fmo5, Apcs, Lamp2, Prodh2, S100a9, Macrod1, Atp5pb, Cdc50a, Kynu, Cpb2, Atp5mc1, Hp, Urod, Hsd17b2, Ndufv2, Mgst1, LOC685548, Rnase4,
Mtch2, Vegfa, RGD1565889, Pdia3, LOC120101643, Pigr, Serpina11, Acsl1, Cxcl12, Nit2, Aldh6a1, Akr7a3, Enpep, Cul3, Pmvk, Sult1e1, Ldha, Slc19a2, Tmem150a, Cycs, HSD3B, Lcat, Oaf, Anxa1, Cyp7a1,
Atp5mc3, Pts, Plg, Pemt, G6pc1, Fabp1, Serpina3c, Retsat, Slc38a3, Suclg1, St3gal6, Xpo7, Csad, Decr1, C4bpb, Sparc, Echs1, Aifm1, Uqcrh, Sult1a1, Bckdhb, Echdc2, Sdhb, Apoa2, Rida,
Prodh1, Rbis, Asgr1, Churc1, Ppp1r3c, Cmpk1, Lgals8, Msrb1, Dpyd, Selenow, Csrp1, Isca2, Fasn, Alas2, Slc37a4, Ces1c, Asgr2, Avpr1a, Acaa2, Ca3, Adtrp, Sdhd, Pon1, Mrpl28, Acly,
Ndufa5, Hacl1, Cideb, Fabp7, Gne, Cfi, Slc25a10, Maob, Alad, Rcl1, Slc22a1, Ugp2, Serpina3n, Adipor2, Swi5, Canx, Mrpl15, Tmcc2, Acadvl, Adhfe1, Adi1, Eef1b2, Comt, Nrep, Pon2,
Fth1, Prg2, Ahcy, Cyp1a2, Nudt7, Pxmp2, Serpina3m, Atp5f1a, Acadl, Hadh, Tgoln2, Vtn, Pgrmc1, Hsd17b10, Hsd17b6, Slc25a3, Acp2, Nsdhl, Cth, Fbp1, Gamt, Slc25a20, Akr1d1, Snrnp25, Hmga2,
Acat1, Clpx, F10, Serpind1, Khk, Tsc22d1, Hao2, Atp5f1c, Gc, Dpys, Me1, Carhsp1, Itih3, Hnrnpm, Aadat, Tmem205, Gk, Psmb4, Cd302, Babam2, Adh1c, Cdh1, Otc, Srd5a1, Cpq,
Glul, Samm50, Pnp, Fahd2a, Cyp4f6, Dgat2, Stmp1, C4bpa, Itih4, Lrp1, Cyp2c11, Enpp2, Kank1, Alb, Grhpr, Pck1, Rab29, SULT1C1, Phb2, Cisd3, Aadac, Slc6a13, Cp, Trap1, Cmbl,
Lias, Selenop, C3, Tspan12, Cox19, Slco2b1, Fah, Aldh3a2, Tmed7, Apoa5, Wbp1l, Rps8, C9, Gusb, Fbxo9, Srsf5, Fcna, Slc22a7, Hacd2, Atp5po, Dhtkd1, Gdi2, Ankrd13c, Abcc6, Dio1,
Mdh2, Mcrip2, Cela1, Cox5a, Ccl6, Cdc42, Fmo1, Gjb1, Ldhal1, Mpc1, Eif5, Pah, Rnf128, Dstn, Gnmt, Immt, Zfand6, Dmgdh, Slc27a2, Bri3, Sult2a1, Etfb, Stt3b, Fgb, Slc16a1,
C13h1orf115, Pebp1, Tmem256, Pgk1, G0s2, Pmpca, Scp2, Rarres2, Abcb11, Apoc1, Mgmt, Nr1h4, Mrpl16, Lypla1, Yipf1, Mcee, Hadhb, Ehhadh, Tst, Slc66a2, Ppa1, Ang, Prph, Cox7b, Cisd1,
Fads2, Ei24, Rcbtb2, Stard10, Baat, Fetub, Prkd3, Gbe1, Pfdn5, Akr1c14, As3mt, Gckr, Ndufb10, Lipc
